BRD-A80502530_-666_A375_6.0_h_10.0_um
Homo sapiens, Harmonizome dataset LINCS L1000 CMAP Signatures of Differentially Expressed Genes for Small Molecules

Set type: small molecule perturbation
Association: gene-small molecule associations by differential expression of gene following small molecule perturbation
Measurement: gene expression by L1000 assay

Increased expression (94):
1060P11.3, ADM, AEBP1, AREG, ARG1, ARID4B, ASPN, ATF3, BCHE, CA1, CA2, CCDC88A, CCN1, CCN2, CCNL1, CD200, CD55, CDK6, CGRRF1, CHI3L1, CHIC2, COL10A1, COL11A1, COL1A1, DCN,
DDIT3, DUSP1, EAF2, EGR1, EGR3, EMP1, FHL1, FOS, FOSB, GABPB1, GADD45B, GNAS, H2BC8, HMGCS1, IER2, IER3, IGFBP5, IGHD, INHBA, INHBB, JUN, JUNB, KLF4, KLF6, KRT8,
LAMP5, MAFF, MAN1A1, MAP2K3, MCL1, MMP9, MSRA, MXRA5, NR4A1, NR4A2, OGA, PCP4, PDGFD, PDGFRL, PLA2G2A, PMAIP1, PPP1R15A, PSMF1, PTBP2, RGCC, RGS1, RGS13, RGS16, RGS2, RGS5,
RIOK3, RPL10, SCD5, SCGB2A2, SFRP1, SPP1, SULF1, TAF1D, TFRC, THBS2, THY1, TIMP3, TIPARP, TKT, TNS1, XIST, ZBED2, ZFP36, ZNF430

Decreased expression (75):
CENPA, DDX3Y, PLEKHF1, EIF1AY, RPL27A, LTF, CPSF4, MCOLN1, QPCT, HSD17B11, NUP62, ANK3, EIF4B, CDCA4, APOBEC3B, GSAP, MCAM, EIF5A, ID1, HSPA8, PF4, CXCL5, CBR1, C6orf62, CA12,
AKR1B1, ANXA4, CXCL1, RPS11, NRN1, ANKRD10, RIOX1, TPD52L1, WNT5A, CDKN1B, DUSP4, ATP5MJ, SPRR3, PCSK1, RPS4Y1, ZC3H4, PRR7, PLAAT3, PWP1, CXCL6, RPL38, RAMP1, RETREG1, NUP50, CD163,
TBCB, THAP11, DPYSL2, NPY1R, PLK1, AQP3, TCN1, POLR2I, CAST, RPLP2, NDRG2, TCEAL9, BEX3, LIMCH1, ADI1, EXT1, RFX5, RNF167, CCNA2, KCTD12, SPATA20, PLBD1, TRIP6, HIGD2A, CBR3
